Gene set: CPC007 A549 6H-BRD-K74029109-10.0
Species: Homo sapiens
Database: Enrichr library LINCS L1000 Chem Pert
Set type: genes differentially expressed after treatment with a drug or compound
Resource: https://clue.io/

Up-regulated or higher (32):
ASGR2, AURKA, PPP2R5B, GRM4, EDEM1, OXA1L, C9, NOS3, RMC1, ATAD2, CNGB1, COL4A3, MEST, HSD17B12, HSPH1, ADRA1D, CEP104, GTF2H3, C5, ZNF395, APOC4, CAT, APOBR, TNFRSF11B, DCAF8,
ANK1, DMPK, CETN3, PLK1, ALG8, DHRS12, FOXG1

Down-regulated or lower (56):
VAMP3, PRKCI, PODXL, HLA-DRA, CDC14B, SEC61A2, LHCGR, LCN2, IGSF3, ERAP1, CDC42, ITGA4, EPS8L2, KRT5, ENPP1, MYO1F, TM9SF1, IFNW1, DTX2, CCND3, NQO2, APOA1, IREB2, TBC1D1, MIF,
ADRA1A, XBP1, PTK2B, MAP4K5, HTR3A, GNAS, LDB3, NPR2, CPOX, BZW1, OR10J1, IL16, AMPH, ATP2C1, PAN2, ITGB1BP1, PNOC, SPR, ASB4, ANKRD34C, GMDS, TAFAZZIN, AMDHD2, DNASE1L1, APBB2,
CEP290, PROM1, DOCK9, RFC5, PRL, CGGBP1
